CRCGN014_HEPG2_24H:G04
Homo sapiens, Harmonizome dataset Carcinogenome Chemical Perturbation Carcinogenicity Signatures

2-aminoanthraquinone 39.4 um perturbation at 24 h in HEPG2 (Carcinogenome)

Set type: small molecule perturbation
Association: gene-small molecule perturbation associations by differential expression of gene following small molecule perturbation
Measurement: gene expression by L1000 assay

Increased expression (33):
- ST3GAL5 (ST3 beta-galactoside alpha-2,3-sialyltransferase 5)
- RPL39L (ribosomal protein L39 like)
- HERC6 (HECT and RLD domain containing E3 ubiquitin protein ligase family member 6)
- PHKG2 (phosphorylase kinase catalytic subunit gamma 2)
- CHN1 (chimerin 1)
- SFTPB (surfactant protein B)
- EGF (epidermal growth factor)
- P4HTM (prolyl 4-hydroxylase, transmembrane)
- CCL2 (C-C motif chemokine ligand 2)
- UBQLN2 (ubiquilin 2)
- RPP38 (ribonuclease P/MRP subunit p38)
- LCN2 (lipocalin 2)
- INPP4B (inositol polyphosphate-4-phosphatase type II B)
- ABHD6 (abhydrolase domain containing 6, acylglycerol lipase)
- PFKL (phosphofructokinase, liver type)
- PMM2 (phosphomannomutase 2)
- RRS1 (regulator of ribosome synthesis 1)
- TXNL4B (thioredoxin like 4B)
- CCNF (cyclin F)
- KCNK1 (potassium two pore domain channel subfamily K member 1)
- PTK7 (protein tyrosine kinase 7 (inactive))
- FZD7 (frizzled class receptor 7)
- PACSIN3 (protein kinase C and casein kinase substrate in neurons 3)
- GSTZ1 (glutathione S-transferase zeta 1)
- GATD3 (glutamine amidotransferase class 1 domain containing 3)
- MKNK1 (MAPK interacting serine/threonine kinase 1)
- TNS3 (tensin 3)
- EIF4EBP1 (eukaryotic translation initiation factor 4E binding protein 1)
- GPER1 (G protein-coupled estrogen receptor 1)
- TIMM17B (translocase of inner mitochondrial membrane 17B)
- JADE2 (jade family PHD finger 2)
- INPPL1 (inositol polyphosphate phosphatase like 1)
- SREBF1 (sterol regulatory element binding transcription factor 1)

Decreased expression (40):
- LAP3 (leucine aminopeptidase 3)
- PCNA (proliferating cell nuclear antigen)
- UGDH (UDP-glucose 6-dehydrogenase)
- ST6GALNAC2 (ST6 N-acetylgalactosaminide alpha-2,6-sialyltransferase 2)
- COG2 (component of oligomeric golgi complex 2)
- IARS2 (isoleucyl-tRNA synthetase 2, mitochondrial)
- ADI1 (acireductone dioxygenase 1)
- DNM1L (dynamin 1L)
- DSG2 (desmoglein 2)
- NT5DC2 (5'-nucleotidase domain containing 2)
- SUPV3L1 (Suv3 like RNA helicase)
- ZDHHC6 (zDHHC palmitoyltransferase 6)
- NRIP1 (nuclear receptor interacting protein 1)
- GOLT1B (golgi transport 1B)
- MRPS2 (mitochondrial ribosomal protein S2)
- GDF15 (growth differentiation factor 15)
- CDC20 (cell division cycle 20)
- CNDP2 (carnosine dipeptidase 2)
- KDM3A (lysine demethylase 3A)
- IDH1 (isocitrate dehydrogenase (NADP(+)) 1)
- THAP11 (THAP domain containing 11)
- SOAT2 (sterol O-acyltransferase 2)
- CCDC86 (coiled-coil domain containing 86)
- CHMP4B (charged multivesicular body protein 4B)
- TRIB3 (tribbles pseudokinase 3)
- ZNF586 (zinc finger protein 586)
- LDHD (lactate dehydrogenase D)
- ALDOC (aldolase, fructose-bisphosphate C)
- CD320 (CD320 molecule)
- RPIA (ribose 5-phosphate isomerase A)
- PPP2R3C (protein phosphatase 2 regulatory subunit B''gamma)
- LSM5 (LSM5 homolog, U6 small nuclear RNA and mRNA degradation associated)
- ITFG1 (integrin alpha FG-GAP repeat containing 1)
- TCTN1 (tectonic family member 1)
- CHIC2 (cysteine rich hydrophobic domain 2)
- HMGCR (3-hydroxy-3-methylglutaryl-CoA reductase)
- GNAS (GNAS complex locus)
- HIF1A (hypoxia inducible factor 1 subunit alpha)
- SLC6A8 (solute carrier family 6 member 8)
- LOC128966601 (pyruvate dehydrogenase phosphatase regulatory subunit, mitochondrial-like)
